Organism: Homo sapiens
Source: Enrichr library LINCS L1000 Chem Pert
Set type: genes differentially expressed after treatment with a drug or compound
Resource: https://clue.io/

Up-regulated or higher (29):
- ADGRE5 (adhesion G protein-coupled receptor E5)
- ADH5 (alcohol dehydrogenase 5 (class III), chi polypeptide)
- ANK1 (ankyrin 1)
- AP3S2 (adaptor related protein complex 3 subunit sigma 2)
- APOE (apolipoprotein E)
- ASRGL1 (asparaginase and isoaspartyl peptidase 1)
- CBLL1 (Cbl proto-oncogene like 1)
- CCL18 (C-C motif chemokine ligand 18)
- CDHR1 (cadherin related family member 1)
- CNOT6 (CCR4-NOT transcription complex subunit 6)
- CRIPT (CXXC repeat containing interactor of PDZ3 domain)
- CYP2W1 (cytochrome P450 family 2 subfamily W member 1)
- DLGAP4 (DLG associated protein 4)
- EAF2 (ELL associated factor 2)
- EPS8 (EGFR pathway substrate 8, signaling adaptor)
- ERLIN1 (ER lipid raft associated 1)
- GREM2 (gremlin 2, DAN family BMP antagonist)
- GUCY1B1 (guanylate cyclase 1 soluble subunit beta 1)
- HSD17B11 (hydroxysteroid 17-beta dehydrogenase 11)
- KIF15 (kinesin family member 15)
- NOX4 (NADPH oxidase 4)
- PTK2B (protein tyrosine kinase 2 beta)
- RRP8 (ribosomal RNA processing 8)
- SNCA (synuclein alpha)
- STK10 (serine/threonine kinase 10)
- TBC1D1 (TBC1 domain family member 1)
- TRIM13 (tripartite motif containing 13)
- UBQLN2 (ubiquilin 2)
- USP14 (ubiquitin specific peptidase 14)

Down-regulated or lower (16):
- ATP2B2 (ATPase plasma membrane Ca2+ transporting 2)
- MOG (myelin oligodendrocyte glycoprotein)
- TFDP1 (transcription factor Dp-1)
- BABAM2 (BRISC and BRCA1 A complex member 2)
- PLEKHH3 (pleckstrin homology, MyTH4 and FERM domain containing H3)
- OXCT1 (3-oxoacid CoA-transferase 1)
- GABRR2 (gamma-aminobutyric acid type A receptor subunit rho2)
- CDC42 (cell division cycle 42)
- PGRMC1 (progesterone receptor membrane component 1)
- ARL1 (ARF like GTPase 1)
- LHCGR (luteinizing hormone/choriogonadotropin receptor)
- SEC61A2 (SEC61 translocon subunit alpha 2)
- P2RY13 (purinergic receptor P2Y13)
- CDC16 (cell division cycle 16)
- PHGDH (phosphoglycerate dehydrogenase)
- SNTB2 (syntrophin beta 2)

Set: CPC020 MCF7 24H-BRD-K37194137-10.0
